# CPC014 A375 6H-BRD-K05104363-10.0

Organism: Homo sapiens
Source: Enrichr library LINCS L1000 Chem Pert
Set type: genes differentially expressed after treatment with a drug or compound
Resource: https://clue.io/

Up-regulated or higher (29):
- ABR (ABR activator of RhoGEF and GTPase)
- ACTL7A (actin like 7A)
- ANKRD10 (ankyrin repeat domain 10)
- ARHGEF6 (Rac/Cdc42 guanine nucleotide exchange factor 6)
- ASRGL1 (asparaginase and isoaspartyl peptidase 1)
- BCKDHB (branched chain keto acid dehydrogenase E1 subunit beta)
- C2CD5 (C2 calcium dependent domain containing 5)
- CADM4 (cell adhesion molecule 4)
- CCND2 (cyclin D2)
- CDHR1 (cadherin related family member 1)
- CYP1A2 (cytochrome P450 family 1 subfamily A member 2)
- EHD2 (EH domain containing 2)
- ERLIN1 (ER lipid raft associated 1)
- FN1 (fibronectin 1)
- GFPT1 (glutamine--fructose-6-phosphate transaminase 1)
- GRK6 (G protein-coupled receptor kinase 6)
- IFNGR1 (interferon gamma receptor 1)
- IGF1R (insulin like growth factor 1 receptor)
- INVS (inversin)
- ITCH (itchy E3 ubiquitin protein ligase)
- LOC100508797
- MAGI1 (membrane associated guanylate kinase, WW and PDZ domain containing 1)
- NPR2 (natriuretic peptide receptor 2)
- PTK2B (protein tyrosine kinase 2 beta)
- RNF34 (ring finger protein 34)
- SMYD3 (SET and MYND domain containing 3)
- SULT1E1 (sulfotransferase family 1E member 1)
- TADA3 (transcriptional adaptor 3)
- TRAM2 (translocation associated membrane protein 2)

Down-regulated or lower (61):
CA4 CCL5 HOXA10 MELK EBLN2 BCAT1 LOC100287483 KCNJ3 AKR1C1 ATXN2L CEP131 ASIC2 DOCK5 IKBKE FMO2 HOOK1 CPNE6 ARHGAP22 CARMIL1 EPHA3 JPT2 ABCA6 FAM153A BORCS6 DCUN1D4
AMACR HDAC6 LINC01565 CTSS HLA-DMA COMMD8 EPM2AIP1 ACSBG1 GTF3C2 CDC40 FAM149A DDX3X HFE SH3BP5 NR4A2 APPBP2 PTMA H4C4 HCN2 ARHGAP25 CENPS ABCA5 EPN1 H3C8 CCR9
BHLHE40 ARHGAP19 EHMT1 AQP1 CTNNAL1 IL4R PTPN1 CDKN2D AKT1 ANO2 CLN8
